BRD-K08417745_SID 26681509_MCF7_24.0_h_88.8_um
Homo sapiens, Harmonizome dataset LINCS L1000 CMAP Signatures of Differentially Expressed Genes for Small Molecules

Set type: small molecule perturbation
Association: gene-small molecule associations by differential expression of gene following small molecule perturbation
Measurement: gene expression by L1000 assay

Increased expression (64):
1060P11.3 ADGRE5 ADIRF AKR1B10 AKR1C1 AKR1C2 AKR1C3 ALB AMIGO2 APBB2 AQP1 ARNT2 AZGP1 BTG1 BTG2 CCL4 CD24 CD40 CLU COL14A1 CXCL11 DDIT4 DENND1B DIPK1A DPP4
EPAS1 FGG GATA6 GBP1 GPX2 GSTA1 GULP1 IGF2BP3 INSIG1 KRT7 LBH LITAF MAGEA3 MAGEA6 MME NEDD9 NUPR1 OSBPL10 PIR RAP1GAP RHBDF1 RTN1 SCUBE2 SELENBP1 SLC2A6
SLC38A1 SLC7A11 SNAI2 SQSTM1 TACC2 TM4SF1 TNFRSF21 TOX3 TRDV3 TRIM16 TSKU TXN TXNRD1 VAMP1

Decreased expression (47):
ASRGL1 BIRC5 CCNA2 CDC25A CENPU DLC1 DLD DLGAP5 DNAJC9 EVL FEN1 GINS2 H2AX H2AZ1 HLTF HMMR IARS2 KIF20A KPNA2 LAGE3 LMNB1 LTF MCM4 MCM6 MTERF3
MUC1 NOP56 NUSAP1 PCLAF PCNA PLK1 POLR2L PTTG1 RFC2 RRM2 S100A7 SLC4A4 SNRNP25 SPARC SPINK2 STMN1 TPX2 TRAPPC4 TUBA1A TYMS VCAN ZWINT
